Cepharanthine_A-172
Homo sapiens, Harmonizome dataset Tahoe Therapeutics Tahoe 100M Perturbation Atlas

Cepharanthine perturbation in A-172 cell line (Tahoe Therapeutics)

Set type: drug perturbation
Association: gene-drug perturbation associations by differential expression of gene following drug perturbation
Measurement: gene expression by RNA-seq

Increased expression (100):
PODXL, CALR, COL5A1, TRIO, FLNA, MYH9, HSP90B1, FLNB, TMSB4X, ITGA3, PALM2AKAP2, SPTBN1, KCNMA1, BHLHE40, ANKRD11, APP, MT2A, THBS2, FTH1, IGFN1, CD44, HNRNPA2B1, ABL2, NFE2L1, EEF2,
PLEC, MPRIP, HLA-B, C1D, AHNAK, AHNAK2, ARHGEF10, ABCA1, NAV1, SEPTIN9, FSTL1, LOXL2, HIVEP2, PPP1R15A, ADM, HDAC9, HSPA5, SMAD3, CDH13, GBE1, PTMA, TPM3, BCL2L1, NAV2, YWHAZ,
PIEZO1, RRM2, EIF4H, JUN, ZMIZ1, ANXA2, HLA-C, P4HB, MYOF, ITPR3, PTPN14, QSOX1, FAM107B, MACF1, DOCK5, TGFB1, CRIM1, ACTG1, RNF213, SRRM2, PLOD2, L1CAM, COL4A2, PPFIA4, RND3,
EIF3A, SPTAN1, SUPT6H, ASPH, EZR, RPS6KA2, ANKRD36, RHOBTB3, RPN1, SFXN3, NCOR2, VEGFA, MDM2, PLEKHA2, RAB11FIP3, HSPA9, CSNK1A1, PRELID2, DDIT4, EHBP1L1, DBN1, HELZ, PRKAG2, ANXA5, MSN

Decreased expression (100):
VIM, IGFBP3, COL8A1, FBN1, LOX, ZBTB20, COL1A2, ADAMTS6, SCD, SUCNR1, MYADM, S100A6, SEMA5A, DLG1, ZFP36L1, IFIT3, COL5A2, SOD2, TAGLN2, TMSB10, PHLDA1, SERPINE2, ZC3HAV1, IFIT2, MRPS6,
MX2, ABI3BP, MARCKS, SPARC, DCBLD2, UBC, CSTB, FRMD5, POTEF, AKT3, AKAP12, ANKIB1, RSAD2, ARL15, DIRAS3, SAMD9, PFN1, TAX1BP1, MEIS2, AUTS2, KCNQ5, SERPINE1, CD99, S100A4, DKK1,
SBF2, SLC5A3, JAZF1, STC1, INSIG1, ARL4C, TAPBP, HSPB1, KIFAP3, IFITM1, SEC31A, EHBP1, MMP12, CCND1, PDE4D, MAP4, PARP14, FRMD4A, FNDC3B, HLA-E, PDIA6, FNDC3A, RBMS3, DPYSL3, CHD9,
SORBS2, FAM114A1, BSG, PSD3, NAP1L1, PDIA3, NBEAL1, RPS6KC1, IL1RAPL1, LMAN1, LINGO2, SYT1, IFIH1, TFPI, TPM1, IFITM3, NRP1, FTL, TNS3, NR3C1, ZNF207, COL3A1, ADAR, PRRX1, BIRC6
